Organism: Homo sapiens
Source: Enrichr library LINCS L1000 Chem Pert Consensus Sigs
Set type: genes differentially expressed after treatment with a drug or compound
Resource: https://maayanlab.cloud/sigcom-lincs/#/Download

Up-regulated or higher (249):
FCGBP, TAGLN3, ATP5F1C, GFAP, KLK7, PDZK1IP1, GTF2A2, NREP, SERPINB5, TMEM14B, IGFBP2, CORO1A, SKP1, BAMBI, GPM6A, TYMS, CEMIP, RGS4, GPR88, FGFBP1, GAP43, SNRPD2, RGS10, SNRPB2, MMP7,
ZSCAN18, IL1B, ZNHIT3, EVI2A, S100A2, LCN2, POLR2G, FOXG1, DLK1, FABP7, GINS2, BANF1, KRT6B, MRPL40, RNASE6, KRT23, CCNA2, SCML1, NSG1, CRYAB, MMP8, EMX2, SNRPG, LYN, HNMT,
CDC20, CHI3L2, KRT6A, COMMD3, SLC4A4, S100A14, PEG3, CA12, FST, SMAGP, MRPS33, ANK3, ERG28, PPP2R3C, SELENOW, THBS1, CYB5R4, PLAC8, ITGAE, MALL, GPN1, CLEC5A, PI3, TMEM176A, FOLR1,
DIPK1A, TFDP2, THYN1, ADK, NIT2, CSTA, SH3TC1, PKIG, MPC2, DEFB1, PTX3, CALML3, NENF, TCEAL1, CD69, SFN, CD59, TACSTD2, MB, GMFG, APOBEC3B, KLK6, SLN, CDKN3, RPS4Y1,
SELL, LYRM4, ADH5, POP4, HDDC2, TNFAIP3, RNASE1, HTRA1, CCNB2, NPY, PCLAF, APOBEC3G, ALOX5, ALOX5AP, ICA1, DLGAP5, DOK5, DCK, BCL2A1, SCEL, GALNT1, MRPL48, RBM3, IFT20, AUTS2,
ARPC5, BIRC5, RAB5C, SLPI, KRT15, PTHLH, RWDD2B, TMEM14A, NSA2, LPAR6, AIF1, CD1E, SCRG1, GCA, PECR, PLK1, SLC3A1, MDK, CAP1, TNFRSF11B, AP1S1, CRIPT, COX7A1, KLK5, P3H2,
LTF, ACYP2, MAD2L1, ADSL, S100A9, TM4SF1, MLF1, SLIRP, KRT5, SCG5, HPRT1, KRT10, COMMD8, ATP5MG, NRIP3, SCN3A, AOC1, NUSAP1, CDK1, HMGB2, TIMM8B, GABRP, RUBCNL, TMEM45A, MGAM,
KLK10, KRT19, S100B, CNR1, HMMR, RCAN1, AK4, TPM4, RHOBTB1, MRPS10, SERPINB2, GUCY1B1, CD200, COX16, LSM3, NDUFB5, KRT16, RPL26L1, SIRT5, PRUNE2, ARPC3, POLB, HPGDS, GSTZ1, IL7,
PADI2, ARHGDIB, SLC5A6, SAMSN1, SNX6, ZIC1, UBE2C, TSPAN6, CEP70, KRT14, DKK1, PTTG1, PLAT, S100A8, ARMCX6, TPX2, CEACAM8, AK1, S100A7, FERMT1, RBP1, SSBP2, KCNJ15, ZFP36, POLE2,
CCL20, C1QBP, PPIE, OLR1, FAIM, ADD3, DNTT, KRT13, LY6D, DMAC2L, GTF2H5, CXCL8, UXT, BBOX1, TIMM22, CD300A, IRX5, ADORA2B, TOP2A, SPA17, CKS2, CDC42, KLK8, FAM171A1

Down-regulated or lower (243):
A2M, ACADVL, ACKR3, ACSL1, ADAR, ADCY1, ADCY9, ADH1B, AHCYL1, AHNAK, AKAP12, ALDH1A1, ANKRD11, ANOS1, ANXA5, AOC3, AP3D1, APOD, APOLD1, AQP1, ARG2, ARHGEF40, ARID1A, ASAP1, ATMIN,
BAG3, BGN, BMP4, BRD4, BST2, CA2, CALCOCO1, CAPN2, CAV1, CAV2, CCN2, CD36, CD40, CD55, CD93, CDC34, CDH5, CDIPT, CDKN1A, CEBPB, CES1, CFD, CHN1, CHSY1, CILP,
COL11A1, COL14A1, COL15A1, COL4A1, COL4A2, COL5A2, CPE, CPT1A, CREB3L2, CREBBP, CYP1B1, CYP4B1, DAAM2, DCLK1, DDX21, DDX3X, DNAJA3, DNAJB2, DOCK9, DPYSL3, DYNC1H1, ECPAS, EDNRB, EGFL6, EIF2AK1,
EIF4G1, ELK3, EPB41L3, ESYT1, FABP4, FAM50A, FAXDC2, FBLN1, FBLN2, FBN2, FGFR1, FKBP11, FKBP4, FN1, FOXN3, FOXO1, FZD2, FZD5, GATA2, GDF15, GOLM1, GPNMB, GREM1, GULP1, HECA,
HELLS, HHEX, HMGCS2, HSPA4, HSPA9, HSPB8, IFI27, IFIT3, IGF1, IGF1R, IGF2R, IL10RA, INSR, IRAK1, IRS1, IRS2, ISG15, ITGA6, ITIH5, JADE1, KANK2, KDR, KRT18, LAMP1, LAP3,
LGALS1, LMO3, LPIN2, LRIG1, LRRFIP1, LUM, MACF1, MAN2A1, MARF1, MBOAT7, MED13, MGRN1, MMP2, MSMB, MT1G, MT1H, MX1, MXRA5, MYH10, MYH11, NACC2, NADK, NAV2, NBEA, NBPF10,
NCOR2, NFATC3, NID1, NOTCH2, NPIPA1, NPY1R, NTS, NUCLEOLIN, OAS3, OSBPL10, P4HB, PDXDC1, PLEKHA5, PLIN2, PLP2, PLPP3, PLXNB2, PPFIA1, PPOX, PPP3CA, PRDX2, PRKD2, PTCH1, RABEP2, RETREG2,
RGS5, RHOF, RREB1, RUBCN, RUNX3, RXRA, SASH1, SCUBE2, SEC14L1, SEMA3C, SEMA6A, SERINC5, SERPING1, SETBP1, SETD5, SFRP1, SH3BP4, SHC1, SIAH2, SIDT2, SIK1, SIRPA, SLC16A1, SLC24A3, SLC26A2,
SLC30A1, SLC38A1, SLC39A14, SLC39A6, SLC6A8, SLC7A1, SLCO4A1, SLIT2, SMARCC2, SPOCK1, SPRED2, SPRY1, ST6GAL1, STAT1, STX4, STXBP2, SYT1, TAP1, TBX3, TENT5A, TGM2, TIMP1, TLE1, TM9SF3, TMEM131,
TMEM204, TNS1, TNS3, TPP1, TRIB3, TSPAN13, TXNRD1, UPF3A, VAMP1, VAT1, VCL, VWF, WDR7, ZC3HAV1, ZCCHC2, ZCCHC24, ZMIZ1, ZNF638

Set: Ketamine
